Set: CPC019 HEPG2 6H-BRD-K48803730-10.0
Species: Homo sapiens
Database: Enrichr library LINCS L1000 Chem Pert
Set type: genes differentially expressed after treatment with a drug or compound
Resource: https://clue.io/

Up-regulated or higher (62):
- ACAA2 (acetyl-CoA acyltransferase 2)
- ADRA1A (adrenoceptor alpha 1A)
- AGPAT1 (1-acylglycerol-3-phosphate O-acyltransferase 1)
- ALDH9A1 (aldehyde dehydrogenase 9 family member A1)
- APOBR (apolipoprotein B receptor)
- BMP7 (bone morphogenetic protein 7)
- BRD3OS (BRD3 opposite strand)
- BTD (biotinidase)
- CAD (carbamoyl-phosphate synthetase 2, aspartate transcarbamylase, and dihydroorotase)
- CASKIN2 (CASK interacting protein 2)
- CEP104 (centrosomal protein 104)
- CTRB2 (chymotrypsinogen B2)
- DDX60 (DExD/H-box helicase 60)
- DNAJA2 (DnaJ heat shock protein family (Hsp40) member A2)
- DPT (dermatopontin)
- DYNC1LI2 (dynein cytoplasmic 1 light intermediate chain 2)
- FBXO24 (F-box protein 24)
- GYG2 (glycogenin 2)
- HBB (hemoglobin subunit beta)
- HSPA13 (heat shock protein family A (Hsp70) member 13)
- HUS1 (HUS1 checkpoint clamp component)
- IGF1R (insulin like growth factor 1 receptor)
- IGHM (immunoglobulin heavy constant mu)
- IREB2 (iron responsive element binding protein 2)
- ITCH (itchy E3 ubiquitin protein ligase)
- KBTBD11 (kelch repeat and BTB domain containing 11)
- KCND3 (potassium voltage-gated channel subfamily D member 3)
- KCNK7 (potassium two pore domain channel subfamily K member 7)
- KCNQ1 (potassium voltage-gated channel subfamily Q member 1)
- KDM4A (lysine demethylase 4A)
- KLHL26 (kelch like family member 26)
- KLK13 (kallikrein related peptidase 13)
- LDLR (low density lipoprotein receptor)
- LHX1 (LIM homeobox 1)
- LRPAP1 (LDL receptor related protein associated protein 1)
- LSM14A (LSM14A mRNA processing body assembly factor)
- NPHS1 (NPHS1 adhesion molecule, nephrin)
- NPHS2 (NPHS2 stomatin family member, podocin)
- NPR1 (natriuretic peptide receptor 1)
- NRIP3 (nuclear receptor interacting protein 3)
- NTRK2 (neurotrophic receptor tyrosine kinase 2)
- OGT (O-linked N-acetylglucosamine (GlcNAc) transferase)
- OXA1L (OXA1L mitochondrial inner membrane insertase)
- PKLR (pyruvate kinase L/R)
- PODNL1 (podocan like 1)
- PRPF18 (pre-mRNA processing factor 18)
- PTMA (prothymosin alpha)
- RHOV (ras homolog family member V)
- RREB1 (ras responsive element binding protein 1)
- SDHB (succinate dehydrogenase complex iron sulfur subunit B)
- SIGLEC8 (sialic acid binding Ig like lectin 8)
- SPICE1 (spindle and centriole associated protein 1)
- SPIDR (scaffold protein involved in DNA repair)
- TAPBPL (TAP binding protein like)
- TGM2 (transglutaminase 2)
- TM4SF1 (transmembrane 4 L six family member 1)
- VEGFA (vascular endothelial growth factor A)
- ZNF783 (zinc finger protein 783)
- ZNF79 (zinc finger protein 79)
- ZNHIT2 (zinc finger HIT-type containing 2)
- ZNHIT3 (zinc finger HIT-type containing 3)
- ZNHIT6 (zinc finger HIT-type containing 6)

Down-regulated or lower (29):
- RAB27A (RAB27A, member RAS oncogene family)
- CHI3L1 (chitinase 3 like 1)
- APOC4 (apolipoprotein C4)
- CLCN7 (Cl-/H+ antiporter 7)
- MTCL1 (microtubule crosslinking factor 1)
- KRAS (KRas proto-oncogene, GTPase)
- DR1 (down-regulator of transcription 1)
- TSPOAP1 (TSPO associated protein 1)
- GFAP (glial fibrillary acidic protein)
- BMP15 (bone morphogenetic protein 15)
- CNOT6 (CCR4-NOT transcription complex subunit 6)
- KDELR2 (KDEL endoplasmic reticulum protein retention receptor 2)
- FAM163A (family with sequence similarity 163 member A)
- CDK10 (cyclin dependent kinase 10)
- CHD7 (chromodomain helicase DNA binding protein 7)
- ITGB4 (integrin subunit beta 4)
- GATA3 (GATA binding protein 3)
- BRCA2 (BRCA2 DNA repair associated)
- CCND3 (cyclin D3)
- ADGRE5 (adhesion G protein-coupled receptor E5)
- ATP2A3 (ATPase sarcoplasmic/endoplasmic reticulum Ca2+ transporting 3)
- PYGL (glycogen phosphorylase L)
- CEP85 (centrosomal protein 85)
- EAF2 (ELL associated factor 2)
- CRIPT (CXXC repeat containing interactor of PDZ3 domain)
- ASGR2 (asialoglycoprotein receptor 2)
- CEBPD (CCAAT enhancer binding protein delta)
- FGA (fibrinogen alpha chain)
- ACKR4 (atypical chemokine receptor 4)
